# AGTRAP

Organism: Homo sapiens
Source: Harmonizome dataset LINCS L1000 CMAP CRISPR Knockout Consensus Signatures
Set type: gene perturbation
Association: gene-gene associations by differential expression of gene A following perturbation of gene B
Measurement: gene expression by L1000 assay

angiotensin II receptor-associated protein. This gene encodes a transmembrane protein localized to the plasma membrane and perinuclear vesicular structures. The gene product interacts with the angiotensin II type I receptor and negatively regulates angiotensin II signaling. Alternative splicing of this gene generates multiple transcript variants encoding different isoforms. [provided by RefSeq, Jul 2008] (NCBI Entrez Gene Database, 57085)

Increased expression (249):
HSPB1, AQP3, RNF167, CA12, LSM5, GJA1, IFITM1, MRPS16, CSTA, LY96, CA2, CRK, RNASE6, IFI27, C1QB, HOPX, CXCL14, H2BC5, CLEC2B, ZNF430, ETHE1, MAP7, FABP5, XIC, ALOX5AP,
HLA-DRA, CD74, S100A8, KLK10, H1-2, C1QA, CTSS, MSMO1, S100A9, ZNF91, CCNB1IP1, CXCL13, HSD11B2, CD59, CYTIP, H2AC6, S100A7, TMEM45A, IL32, ITGA6, POLR1D, RSL1D1, LGALS4, CD163, BIRC3,
NAT1, SMPDL3A, EDNRB, CAMK2N1, S100A14, RMND1, EIF2S3, IFIT3, SLC39A8, ISG20, SRGN, ARHGEF3, MRPL40, CEMIP, FCGBP, HS2ST1, SELENOP, SSR3, RHOB, RGCC, TPM4, KRT14, CDKN1A, PDLIM1, DNAJB9,
HSPA1A, PTP4A1, RBKS, KYNU, PIGP, IL15, KRT17, HLA-DRB1, MED6, KRT10, F2RL1, CHPT1, OASL, MALL, HSPE1, TNFAIP3, LAGE3, IFI44, PI3, HSPA2, RFTN1, DNASE1L3, TUBB2A, SPRR1B, LAMP3,
THBD, TPRKB, GTF2H5, KRT1, SPINK5, FABP1, BLVRB, RPL36, TDO2, TPD52L1, FSCN1, STON1, IL18, ID3, CD27, ETFB, CHMP5, RPS5, H2AC8, TSPAN31, AIF1, MCTS1, TCTA, POLDIP2, TCIM,
PLVAP, LXN, PPID, TMEM14B, REEP5, FGGY, GMFG, TXN, LIAS, RND3, RFC2, LGALS3, SLN, HDDC2, RTP4, CD3D, SPARCL1, RPS17, H2BC9, SKP1, GIMAP5, MMP12, UQCRH, BID, CARHSP1,
METTL5, RELB, PUDP, CLCA4, BCL3, ATF3, FAR2, ADPRM, CD52, COL3A1, EVI2A, PLA2G2A, DRC9, RABEPK, CRYAB, IFIH1, GPX2, OLA1, MRPS33, CASP4, ABCG1, SLIRP, CD36, POF1B, VSIG4,
ALCAM, COXFA4, MPC1, UQCRC2, CEACAM1, CEACAM5, EIF3I, CCL20, CCL5, MARCKS, LORICRIN, SKAP2, KLK8, LYRM2, CALML3, PLGRKT, COXFA4L2, KLF5, MAGT1, C1orf54, PPP1R3C, UXT, SAT1, CYB5R1, H2AC25,
SLC26A3, CHP1, MPHOSPH8, CLCA2, KRT16, IGFBP2, BBOX1, VAMP5, CLIC2, ADM, NFKBIE, CST7, MRPS18B, GNG5, CXCL10, QRSL1, CMAHP, PPP1R11, OGFOD1, H2AC14, LIMS1, GOLT1B, MT1G, ASCC1, SPRR1A,
HSD17B7, NEDD9, NDUFB5, CTSH, MVP, KRT6A, PERP, ARPC3, EAPP, LAPTM4B, CXADR, STAP2, NMD3, THOC7, MCL1, ATP5MJ, RAB9A, JUNB, S100P, SNRPG, STAB1, YIPF5, ATP5PF, CSF1R

Decreased expression (250):
KRT19, ADO, FIS1, GNAS, SFRP1, LYN, CTSZ, GOLGA8A, SLIT2, VTCN1, LGR5, ISL1, SOX11, PDGFRL, APOD, EEF1A2, OLFM4, KDM5D, MYBL1, BEX1, FXYD6, PTGIS, RPS4Y1, APLP2, MAGED1,
PTPRD, OGN, PROM1, TRIO, G0S2, ALB, EIF1AY, AZGP1, CRISP3, FASN, KCNJ16, DPT, CTPS1, SPOCK1, NACC2, TRRAP, DNMT1, EPCAM, PILRB, DDX3Y, ISYNA1, DDX17, SRC, MBL2, SYNE3,
MTCL1, WASF1, TARDBP, USP22, RPL10, MYH10, SCG5, ZNF423, FOXM1, COL16A1, ASCL1, PTN, MN1, LPCAT1, CLGN, NUDT11, PPP1R1A, SRRT, E2F2, FBLN2, PXDN, PLXNA1, GABBR1, HNRNPAB, NXN,
COMP, DDX21, FMO2, ANXA3, PLAAT1, SEMA3C, PKD1P1, MEIS2, SAMD4A, ELAC2, UCHL1, ADAM22, ASRGL1, DGKZ, FBXO11, ACADVL, ANKRD11, EIF4G3, AZU1, ASPN, ABCC4, GOLGA8H, PNMA8A, CCKBR, TCERG1,
NPIPA1, LDOC1, USP9Y, PNN, NOTCH2NLA, XYLT1, HNRNPM, AGAP1, LRIG1, FBLN1, SETD6, NAA40, ADCY1, CRY1, PENK, DBN1, HNRNPA3, GAS1, COLEC12, IFT81, POLR2D, LY6E, HNRNPA1, ACAD8, NPTN,
DDAH1, APOA1, TENT4A, SCAF4, PAFAH1B1, EFHD2, ESPL1, EPB41L3, MSANTD2, HNRNPA2B1, COL9A2, MAN2C1, SIDT2, SKIC2, SRPX, SCGB1D2, SFTPA2, AMPH, NBEA, MCM7, CAPRIN2, MAP9, PKD2, PGGHG, ATP1A2,
PDGFRA, STK25, KLK2, LGR4, NBEAL2, NBPF10, ANXA10, PNISR, TLE4, STIP1, NCAPD3, SLC75A1, KCNS3, PTP4A2, SFRP4, CKAP4, STK26, RTN3, KIAA0930, FHL1, VPS13C, TIMP3, FBN2, PDE4A, SIM2,
FZD2, EML3, IRS2, HAS2, ABCC1, MYT1, CDK11A, ATG4B, TXLNA, SPG7, IL17RB, EFR3A, PDXDC1, SRRM2, COL4A5, MGAT4B, CTBP2, THAP9-AS1, PRRC2C, GREM1, TNS1, PIK3CD, TGFBR3, TASOR2, ANXA5,
SSPN, STK10, HERC2, SRSF7, PRKCZ, INTS1, APOA2, APOC3, CDH10, SNRNP70, WDR6, POLE, ARHGAP29, DDX11, VLDLR, IGF2BP3, NSD2, PCOLCE2, ADAR, NKTR, MFAP5, CSK, NUCLEOLIN, PTP4A3, LRP8,
FEN1, TRIP13, GCN1, HTATSF1, MSMB, PIKFYVE, GPC3, ST18, MXRA5, LIPF, PPFIBP1, ARFGAP3, COL10A1, KRT7, SNX1, EIF3B, CLK2, PGC, SLC24A3, PLCB4, SMYD3, PTBP1, NKX2-1, CLSTN1, MICAL2

Link: https://ncbi.nlm.nih.gov/gene/57085
